# CPC008 HT29 6H-vu0365121-1-10.0

Organism: Homo sapiens
Source: Enrichr library LINCS L1000 Chem Pert
Set type: genes differentially expressed after treatment with a drug or compound
Resource: https://clue.io/

Up-regulated or higher (33):
- CASP1 (caspase 1)
- DNAJC22 (DnaJ heat shock protein family (Hsp40) member C22)
- ADRB3 (adrenoceptor beta 3)
- CCR9 (C-C motif chemokine receptor 9)
- TCERG1 (transcription elongation regulator 1)
- CLN5 (CLN5 lysosomal BMP synthase)
- DCAF6 (DDB1 and CUL4 associated factor 6)
- EPHA7 (EPH receptor A7)
- AK2 (adenylate kinase 2)
- CASP10 (caspase 10)
- CENPS (centromere protein S)
- FGF5 (fibroblast growth factor 5)
- GRWD1 (glutamate rich WD repeat containing 1)
- EPHA3 (EPH receptor A3)
- COL19A1 (collagen type XIX alpha 1 chain)
- PIGB (phosphatidylinositol glycan anchor biosynthesis class B)
- HOMER2 (homer scaffold protein 2)
- EPS8L1 (EPS8 signaling adaptor L1)
- AKR1B1 (aldo-keto reductase family 1 member B)
- SH3BP5 (SH3 domain binding protein 5)
- HLA-DRA (major histocompatibility complex, class II, DR alpha)
- CIB2 (calcium and integrin binding family member 2)
- PPP1R17 (protein phosphatase 1 regulatory subunit 17)
- RETREG2 (reticulophagy regulator family member 2)
- P4HTM (prolyl 4-hydroxylase, transmembrane)
- APOE (apolipoprotein E)
- TSPAN3 (tetraspanin 3)
- ETHE1 (ETHE1 persulfide dioxygenase)
- CCDC106 (coiled-coil domain containing 106)
- BCLAF1 (BCL2 associated transcription factor 1)
- CREB1 (cAMP responsive element binding protein 1)
- CAV2 (caveolin 2)
- AKR1C1 (aldo-keto reductase family 1 member C1)

Down-regulated or lower (18):
AAGAB, ATP6V0A1, BCAR3, CXCR4, IGF1R, IL22RA1, IMPDH1, IPO9, NOS2, NPAS2, NPBWR2, NPEPL1, NR0B1, NR0B2, PMP22, REEP4, TAF6, TM4SF1
